Organism: Homo sapiens
Source: Harmonizome dataset LINCS L1000 CMAP Chemical Perturbation Consensus Signatures
Set type: small molecule perturbation
Association: gene-small molecule associations by differential expression of gene following small molecule perturbation
Measurement: gene expression by L1000 assay

Increased expression (10):
LUZP4, SLC3A1, NR1H4, RBKS, PCGF1, TM4SF4, DSC1, ERBB4, GPRC5D, SF3B4

Decreased expression (15):
TCTA, GAB1, ARHGAP44, WDR7, DOCK3, POU4F1, RHBG, CDC42SE1, PHC3, GAPVD1, CLDN7, TCFL5, POLR2J4, COL4A5, REPS1

Gene set: BRD-K88352433
